Set: Msi2 Maintaining Activated Myelodysplastic GSE76840 1
Species: Mus musculus
Database: Enrichr library RNAseq Automatic GEO Signatures Mouse
Study: GSE76840
Set type: genes differentially expressed between conditions of a GEO RNA-seq study

Up-regulated or higher (250):
AC125149.1 AC125149.3 AC132444.2 AC132444.4 AC133103.1 AC133103.2 AC133103.6 Ackr2 Acox3 Acsbg3 Actr2 Actr3 Adam7 Aldoa Amd-ps4 Amd1 Amd2 Amdhd2 Arid3a Arpc1b Arpc2 Arpc3 Arpc4 Asah1 Ascl2
Atp6-ps Atp6ap2 Atp6v0c Atp6v1e1 Azin1 Bfsp2 Bkgd Bpifc Calr Capn11 Capza2 Ccl5 Cd209a Cd209e Cd300a Cdk5rap3 Cebpa Cfl1 Cfp Chd5 Chga Clec2m Clec4g Clic1 Clip2
Cltc Cnn3 Coro1a Csf2rb2 Cst3 Cuedc1 Dbn1 Ddi2 Dnmt3a Dpf3 Dync2li1 Ebi3 Egfl7 Ehd4 Eif3s6-ps2 Eif3s6-ps4 Eif4e3 Epsti1 Erbb3 Fam107b Fam174a Fbp1 Fcer2a Fes Ftl1
Gdi2 Gdpd1 Gfod1 Glipr1 Glis3 Gltp Gm10443 Gm12191 Gm14287 Gm14303 Gm14414 GM15662 Gm2619 Gm7785 Gm7809 Gm8276 Gm8494 Gmfg Gna15 Gsta4 Gstt2 H2-M3 H2bc11 H2bc14 H2bc3
H2bc4 Hacd2 Hhex Hipk3 Hk3 Hpse Dap Idh1 Ifngr2 Ighg1 Ighj1 Ighj4 Ighm Il12a Il16 Il4ra Il6ra Ing3 Inip Irak2 Irgm1 Itgam Jmjd7 Kcnk1 Kctd20
Kdm5b Klhl33 Kmo Lasp1 Lgals9 Lifr Limd2 Lmo4 Lrch4 Lrrc61 Lsm12 Lsp1 Lsr Ly6a Ly6e Lyl1 Macroh2a2 Man2b1 Mapkapk3 Mapre2 Mecom Mlkl Mmp11 Mpo Msra
Psap Mx1 Napsa Nav2 Ncf1 Ncoa4 Ninj1 Npy Nxpe5 Oas1a Oas1g Or14q1-ps1 P2rx4 P2rx7 Pacsin2 Padi4 Parp8 Parvg Pepd Pgk1 Pik3ap1 Pim2 Pak1 Plcg2 Plekha2
Plekho1 Pnp Pnp2 Ppfia4 Ppp1cb Ppp1r18 Ppp1r9b Prdx5 Prkcd Prtn3 Psmd13 Psmd8 Ptafr Ptk7 Pxk Pxylp1 Pygl Rab27a Rab39a Rac2 Rasgrp2 Rd3l Rhbdf2 Rin3 Rnase12
Rnf130 Rrad Rtl5 Rtl6 Sae1 Sccpdh Scn4a Sema4d Six1 Slc34a1 Slit1 Snx2 Snx4 Sort1 Sox13 Sp110-ps1 Srp68 Srpk3 St8sia4 Rp2 Sub1 Taldo1 Tbc1d2 Tdrd9 Tfeb
Thada Tlr12 Tmed9 Tmem184b Tnni2 Trappc5 Trim30b Trim9 Trpv2 Ttc12 Tuba1a Tubb2a Txndc16 Ube2a Uchl1 Unc93b1 Vpreb3 Vps26a Wfdc17 Wsb1 Xpc Ywhaq Zbtb18 Zfp516 Zfp710

Down-regulated or lower (250):
4933415A04Rik, 9330132A10Rik, Acacb, Adamts3, Adgra3, Adgrl1, Ahnak2, Akap19, Amigo1, Antxr2, Apob, Arpin, Art4, Asph, Bex2, Bex4, Ca13, Capn2, Cc2d2a, Ccdc136, Ccdc158, Ccdc39, Ccnd2, Ccnjl, Cd248,
Cd38, Cd99l2, Cdc42bpa, Cdc7, Cers6, Cfap20dc, Chic1, Chrdl1, Clip3, Cltb, Coq8a, Cplx2, Crb3, Ctnnal1, Dcaf6, Dhcr24, Dll4, Dmd, Dnaja4, Dntt, Dus2, Efcc1, Efna1, Eml5, Emp2,
Enpp4, Entpd4, Entpd4b, Ephx2, Ets2, Eya1, Farp1, Fgd1, Fgd5, Fhdc1, Fhip1b, Flt1, Foxo3, Fry, Fsd2, Rufy3, Galk2, Ghr, Gm13689, Gm14322, Gm14403, Gm15666, Gm15928, Gm16867, Gm17132,
Gm19426, GM21750, GM21897, GM21962, Gm42927, Gm5850, Gm5931, Gnai1, Gnb4, Gpr87, Gulp1, Havcr2, Hivep2, Hs6st2, Htt, Ica1, Icam4, Ifi203, Igf2r, Igkv2-137, Igsf10, Ikzf4, Immp2l, Impact, Impdh1,
Inha, Islr, Itga3, Itm2a, Khdrbs3, Klhl8, Klk8, Lancl3, Larp1b, Lat, Lipo3, Lmcd1, Lrch2, Lrrc66, Lysmd2, Mageh1, Marchf3, Mdfi, Mdfic, Med12l, Mfhas1, Mllt3, Mllt6, Mndal, Mnmip1,
Morn4, Mpdz, Mpp7, Mrpl48, Mylk3, Myo1d, Myo6, Nap1l3, Nedd4, Nhsl1, Nkx2-3, Nrgn, Nudt12, Nupr1, Ociad2, Or52n4, Oxct1, P2ry14, P3h4, Pcdhga11, Pcdhga12, Pde1c, Pde4a, Pde5a, Pdgfrb,
Pdzd2, Peak1, Pex26, Pheta2, Phf11c, Pip4k2a, Pkia, Plekha5, Plscr1, Plxdc2, Poli, Polr1h, Polr1has, Pou2af1, Pou2af3, Ppm1h, Pramel3c, Prdm16, Prdm5, Prickle1, Pkd1, Pkd2, Prr36, Ptpdc1, Ptpn14,
Tns1, Rad9b, Rag2, Rai14, Rai2, Rap1gap, Rasgef1b, Rbfox2, Rec8, Reck, Rgs18, Rictor, RP23-92D22.3, Rtl8a, Rtl8b, Rtl8c, Samsn1, Scmh1, Scn11a, Serpinb8, Sla2, Slc22a21, Slc25a27, Slc25a37, Slc26a11,
Slc36a4, Slc8a1, Slc9a9, Sphk1, Spice1, Srms, Ssbp3, Sspn, St7l, Stk3, Stpg1, Sult1a1, Sytl5, Tal1, Tbc1d4, Tceal3, Tceal5, Tfr2, Thbs3, Tmc4, Tmcc1, Tmem100, Tmem154, Tmem184c, Tmem91,
Trim47, Trip6, Trrap, Tsc22d3, Tshz1, Tslp, Tspan32, Tspan4, Ttc28, Ttc8, Tyro3, Usp11, Vnn1, Vps13a, Vsig2, Zcchc12, Zcchc3, Zdhhc15, Zfp248, Zfp354b, Zfp57, Zfp711, Zfp763, Zfp939, Zkscan4
